# CPC019 A375 6H-BRD-K60070073-10.0

Organism: Homo sapiens
Source: Enrichr library LINCS L1000 Chem Pert
Set type: genes differentially expressed after treatment with a drug or compound
Resource: https://clue.io/

Up-regulated or higher (142):
AAK1, ABI2, ACP1, ADCY2, ADCYAP1, ADH5, AGO2, AKAP8L, ALDOB, AMT, AMZ2, ANP32A, AP2S1, APEH, APOE, APOOL, ARHGAP12, ASRGL1, AURKA, BAP1, BBLN, BCL2L14, BCL6, BSPRY, BTF3P11,
C11ORF48, C5, CA12, CACYBP, CALM3, CAPN11, CCDC144A, CCDC91, CCL25, CCND1, CCR3, CD40, CDH3, CDHR1, CFH, CLCN4, CLCNKB, CNOT3, CNOT8, CNTN1, COL1A1, COMMD4, CTBP2, CTF1, DBH,
DICER1, DLG3, DNAH9, DNTTIP2, DPM2, DYNC2LI1, EDA, EDEM3, EIF3A, EIF4B, ELAC2, ELAVL1, EPOR, EPS8, ERLIN1, FBXO9, FNBP1, FOXRED2, FRS3, GAPDH, GAR1, GRID2, GYS1, HDGFL3, HEMK1,
HLA-C, HNF4G, HOMER2, HSD17B11, HSP90B1, HSPH1, IFI44L, IGFBP1, IGHM, IL27RA, INVS, ITGB3, KIF5C, LOXL1, MAIP1, MELK, MNAT1, MPC2, MPIG6B, MVB12B, NPBWR2, NR0B1, NR0B2, NR2F6, NREP,
NRG1, NUSAP1, PCDH7, PHGDH, PKP3, PLS1, PNLIPRP2, PODNL1, POLD4, PPCDC, PTK2B, PTMA, RARB, RHOV, RITA1, RNF34, RPA2, SLC25A13, SLC27A3, SMC1A, SNCA, SPACA9, ST3GAL6, STXBP2, SYNGR3,
TBC1D1, TCERG1, TFDP2, TG, THAP11, TMEM258, UBE2C, UBQLN2, UTP25, VAV3, VWA7, WASHC3, XK, YIPF1, ZNF586, ZSCAN5A, ZSWIM1

Down-regulated or lower (95):
AAGAB, ACAA2, ACSBG1, AKT1, ALDOA, ALOX5AP, AMDHD2, ANGEL2, AP1S1, AP1S2, APPBP2, ARF1, ARHGEF17, ASB1, ASS1, ASXL2, ATP2B1, ATP5MG, BAD, BCLAF1, BHLHE40, BICD2, BLNK, BLOC1S1, BRCA2,
CACNB1, CACYBP, CAD, CARMIL1, CCDC33, CCDC40, CCL5, CD33, CDH2, CDK10, CDKN2D, CEP164, CHIC2, CHL1, CHRNA4, CLEC1B, COPB2, COPZ1, COX7C, CPA2, CTNNAL1, CYFIP2, DAG1, DAXX, DDX11,
DDX27, DIPK2B, DNASE1L1, DYRK2, EBLN2, EBP, ECEL1, ECPAS, EGFR, FDFT1, FH, FKBP4, FOXG1, FXYD6, HCN2, HLA-DMA, IDH3G, IFRD1, IL6, KIAA0319L, KIAA0509, LINC01565, LSR, NPAS2, NPRL2,
NRAS, NTRK2, OXCT1, PBX1, PCM1, PIGF, PMEPA1, POP4, PPP1R17, PRKCI, PRUNE1, PTPN1, RAB3GAP2, RAC2, SLITRK2, STAMBP, STAT5B, TAF6, TDRD3, WASF3
